Organism: Mus musculus
Source: Enrichr library RummaGEO DrugPerturbations 2025
Set type: genes differentially expressed after treatment with a drug or compound
Resource: https://rummageo.com/

Up-regulated or higher (1032):
Aaas, Aamdc, Aasdh, Abca1, Abca7, Abca9, Abcg1, Abhd12, Abhd4, Abi3bp, Abtb1, Acaa2, Acad11, Acadl, Acadm, Acads, Acadvl, Acat1, Accs, Acot11, Acot13, Acrbp, Acsf2, Acyp1, Adam22,
Adamtsl3, Adck2, Adcy5, Adnp2, Adprm, Aff3, Aga, Aggf1, Ago4, Agt, Ahi1, Aifm2, Akap7, Akr1e1, Akr7a5, Aldh2, Aldh3b1, Aldh6a1, Aldh7a1, Aldh9a1, Alg6, Alpk1, Amdhd2, Amer1, Amz2,
Anapc13, Anapc2, Anapc5, Angptl1, Angptl4, Ankra2, Ankrd35, Ankrd42, Ankrd44, Ankrd46, Ankzf1, Ap2s1, Ap3s2, Ap4b1, Ap5m1, Apaf1, Apcdd1, Hap1, Arhgap12, Arhgef6, Arid2, Arl6ip1, Armcx1, Armcx3, Armh1,
Armh4, Arrdc2, Arsa, Arsg, Asah2, Asf1b, Asl, Atf7ip, Atg10, Atg14, Atl1, Atosa, Atraid, Auh, Avl9, Azin2, B4gat1, Bbs10, Bbs2, Bbs9, Bcas3, Bckdha, Birc2, Bltp1, Blvrb,
Bmf, Bnip1, Bnip3l, Brd9, Brdt, Brwd3, Bsdc1, Bsg, Btd, Bub1b, C1qtnf6, Ca9, Cacng7, Calcoco1, Calcrl, Calm3, Capn1, Caprin2, Carf, Carhsp1, Caskin1, Casp2, Castor1, Catsperd, Cbr1,
Cbx7, Cbx8, Cby1, Cc2d2a, Ccdc122, Ccdc136, Ccdc15, Ccdc159, Ccdc163, Ccdc17, Ccdc171, Ccdc18, Ccdc183, Ccdc191, Ccdc28a, Ccdc28b, Ccdc30, Ccdc39, Ccdc85a, Ccdc89, Ccdc90b, Ccnb2, Ccng2, Ccpg1, Cct6b,
Cd1d1, Cd46, Cd81, Cdadc1, Cdhr4, Cdk19, Cdk5rap1, Cdk5rap3, Cdkn2c, Cds2, Cemip, Cep112, Cfap100, Cfap20dc, Cfap300, Cfap410, Cfap68, Cfap70, Cfap96, Cfap97, Chid1, Chmp1a, Chpt1, Cirbp, Cirsr,
Clasp2, Clmn, Clybl, Cmc4, Cmya5, Cnnm2, Cnpy4, Cntln, Cntn3, Coasy, Cog6, Colec12, Commd8, Copz2, Coq8a, Coq9, Coro1b, Cox7a1, Cox7a2l, Coxfa4l2, Cpap, Cpne3, Cpt1a, Cpt1c, Cpt2,
Crebrf, Creg1, Creld1, Crispld1, Crot, Cry2, Cryl1, Cryz, Cstpp1, Ctc1, Ctps2, Ctr9, Ctsa, Ctsd, Ctsf, Ctso, Ctsz, Cul9, Cyb561a3, Cyb5d2, Cyth1, Czib, D2hgdh, Daam2, Dact1,
Dalrd3, Dars2, Dbp, Dcaf17, Dcaf6, Dcdc2b, Ddah2, Ddb2, Ddrgk1, Ddx6, Decr1, Decr2, Cr2, Dennd5a, Depdc5, Dexi, Dguok, Dhdds, Dhfr, Dhx34, Dhx40, Dipk2a, Dlec1, Dmac2, Dmac2l,
Dnaaf4, Dnaaf8, Dnah6, Dnai1, Dnai7, Dnajb13, Dnajc18, Dnajc4, Dnal1, Dnase2a, Dnhd1, Dock6, Dok3, Dop1b, Gpt, Dpyd, Draxin, Dsn1, Dtd2, Dtx3, Dusp28, Dync2li1, Dzip1, E2f2, Ebpl,
Ech1, Echdc2, Edem2, Efcab12, Efhc1, Egf, Elmod2, Emc10, Emilin1, Enox2, Enpp5, Entpd5, Entrep2, Eogt, Hlf, Epha5, Ephx1, Ephx2, Epm2a, Eps15, Ergic3, Erlin2, Etfa, Etfdh, Etfrf1,
Etnk1, Evi5l, Exoc4, Eya2, Ezh1, Fads2, Fam114a1, Fam120c, Fam131a, Fam13a, Fam149b, Fam161a, Fam221a, Fam227a, Fam234a, Fancd2, Fancg, Fat4, Fbf1, Fbxl20, Fbxo25, Fbxo3, Fbxo36, Fcgrt, Fgfr2,
Fkbp14, Fkbp1b, Fkrp, Fli1, Fn3k, Foxd1, Foxp2, Fuca1, Fyco1, Fzd9, G0s2, Gabarap, Galns, Galnt7, Ganc, Gas1, Gatd1, Gatd3a, Gcdh, Gjb2, Gjb6, Glb1, Glcci1, Glg1, Glmp,
Glod4, Glrb, Glt8d1, Gmpr, Gng7, Gnpda2, Golm2, Gpat2, Gpc2, Gpr137c, Gpr162, Gpr19, Gprasp2, Gprin2, Gpx7, Gpx8, Grn, Gstk1, Gstz1, Gtf3c3, Guf1, Gxylt2, H1f0, H2az2, H3-3A,
H3c13, Habp4, Hacl1, Hacl2, Hadh, Hadha, Haus4, Haus5, Hbp1, Ppox, Hdac1, Hdac3, Hdac6, Hdac8, Helz, Hexa, Hexb, Hgsnat, Hid1, Higd2a, HLA-DMA, Hltf, Hmg20a, Hmgcs2, Hmgn2,
Hmgn3, Hnrnpl, Hps1, Hsd17b10, Hsd17b4, Hsdl2, Htr1b, Hyal2, Hykk, Idh1, Idnk, IFI27L2, Ifi30, Ift122, Ift140, Ift172, Ift46, Ift52, Ift80, Ift88, Iftap, Igbp1, Igf1r, Igf2, Ikbke,
Il11ra1, Il18, Ing4, Inha, Inka2, Inpp4a, Inpp5k, Ints6l, Invs, Ip6k1, Iqcc, Iqcn, ISOC2, Itga2b, Itgb3bp, Itih5, Itm2c, Ivd, Jkamp, Kansl1l, Katnal2, Katnip, Kctd12, Kctd14, Kctd18,
Kdelr1, Kdm1b, Kdm3a, KIAA0586, Kidins220, Kif16b, Kif22, Kif6, Kif9, Kifc2, Kiss1r, Kiz, Klc4, Klf11, Klhdc1, Klhdc8b, Klhl13, Klhl24, Klhl32, Klhl36, Knstrn, Ksr1, Lamtor2, Lamtor4, Laptm4a,
Ldaf1, Ldlrad3, Leprot, Lgals4, Lhpp, Lix1l, Lman2l, Lmbr1, Lmbr1l, Lnpep, LOC728392, Loxl1, Loxl3, Lpcat2, Lrfn2, Lrif1, Lrp6, Lrpap1, Lrrc36, Lrrc4c, Lrrc51, Lrrc56, Lrrc71, Lrrc75b, Lrrcc1,
Lrrn1, Lrrn2, Lrsam1, Lynx1, Lypd6, Lysmd4, Lzts1, Lzts3, Macrod1, Mad2l2, Maf1, Maged1, Maged2, Man2b1, Man2c1, Maob, Map10, Mapk4, Marchf2, Marf1, Mbd5, Mbtd1, Mbtps1, Mccc2, Mcee,
Mcoln1, Mettl15, Mettl21a, Mettl26, Mettl27, Mettl4, Mfge8, Mfsd1, Mgmt, Mien1, Mims2, Mindy2, Mip, Mknk2, Mlec, Mlxipl, Mmd, Morn1, Pfn2, Mpnd, Mpp7, Mpped2, Mpst, Mrpl24, Msh3,
Msrb1, Psap, Mtcp1, Mterf2, Mterf4, Mtif2, Mtmr3, Mturn, Mxd1, Mxd4, Mxra8, Mybpc1, Myf6, Myh6, Myl12b, Myl6b, Myzap, Mzf1, Naga, Nagk, Naglu, Naxe, Nbr1, Ncapd2, Ncapd3,
Nckap1, Ndn, Ndnf, Ndrg2, Ndufa6, Ndufa7, Ndufv3, Nek2, Nek8, Neurl1a, Nfia, Nfib, Nfs1, Nicn1, Nipsnap1, Nkain4, Nlgn1, Nlgn2, Nme5, Nnt, Nod1, Notch2, Noxo1, Npc2, Nphp1,
Npr2, Nqo1, Nr1d2, Nr1h2, Nr3c2, Nr5a1, Nrbp2, Nrep, Nsun6, Nt5c2, Nt5dc2, Ntaq1, Ntn3, Ntpcr, Nubpl, Nudt12, Nudt13, Nudt14, Nudt17, Nudt7, Oard1, Oaz2, Obscn, Odr4, Oga,
Ogt, Olfml1, Oma1, Oplah, Orai3, Os9, P3h3, Pabpc4l, Pabpc5, Paip2, Paqr6, Paqr7, Paqr8, Pard3, Parn, Pbx4, Pbxip1, Pcca, Pcdh20, Pcdhb14, Pcdhb15, Pcdhgb1, Pcmtd2, Pcnt, Pcyox1,
Pdcd4, Pdcl, Pde3a, Pdk1, Pecr, Per3, Pfdn5, Pfkm, Pgap2, Pgghg, Pgpep1, Pheta1, Phf21a, Phka2, Phpt1, Pias1, Pias3, Pigc, Pigg, Pigp, Pigv, Pih1d1, Pik3c3, Pik3ip1, Pik3r3,
Pik3r4, Pink1, Pipox, Pld2, Pld3, Plekhg1, Plekhn1, Plin3, Plod1, Plppr2, Pnisr, Pnma8b, Pnpla6, Pnpla7, Podxl2, Pofut1, Poglut3, Pold4, Poll, Polr3gl, Pomk, Porcn, Pou3f3, Pou3f4, Ppm1h,
Ppm1k, Ppp1r12b, Ppp1r21, Ppp2r5c, Ppp6r3, Ppt1, Prickle2, Primpol, Prkdc, Prkn, Prkra, Prmt2, Prob1, Prpf18, Prtn3, Pskh1, Ptgr2, Ptpn13, Pts, Pttg1, Purg, Pxmp4, Pygb, Pygl, Pyroxd2,
Rab13, Rab29, Rab30, Rab3il1, Rab40b, Rad50, Rad51d, Rad54b, Rag1, Rasgrp2, Rasl12, Rb1, Rbl2, Rbm5, Rbpjl, Rcan3, Rcn3, Rdm1, Rec8, Reps2, Rfc3, Rftn2, Rfx3, Rhobtb1, Rin2,
Rmnd5a, Rnasel, Rnf122, Rnf141, Rnf167, Rnf170, Rnf32, Rpgrip1l, Rps6ka5, Rras, Rsf1, Rspo2, Rsrc1, Rsrp1, Rsu1, Rxfp3, Saxo2, Saysd1, Scaper, Scara3, Scarb2, Sclt1, Scml2, Scn2b, Sdf2,
Sdhaf4, Sdhc, Sdr42e1, Selenom, Sema6c, Serf2, SERHL2, Serpine2, Sertad4, Sesn1, Sesn3, Sfi1, Sft2d2, Sgcb, Sgce, Shd, Siae, Sil1, Sirpa, Sirt4, Six5, Slc16a7, Slc16a8, Slc17a5, Slc22a17,
Slc25a17, Slc25a20, Slc25a27, Slc2a8, Slc31a2, Slc35a2, Slc38a10, Slc38a9, Slc39a4, Slc44a4, Slc48a1, Slc67a1, Slc67a2, Slc6a13, Slc7a4, Slc8a3, Slc9d1, Smarca2, Smim11, Smim14, Smim19, Smim20, Smim8, Smyd3, Snapin,
Sncaip, Sned1, Snn, Snrnp25, Snrnp70, Snx14, Snx29, Sord, Sox4, Sox5, Sox8, Sp4, Spart, Spata1, Spata24, Spata6, Spata7, Spc25, Spice1, Spmip4, Spop, Sppl2a, Srbd1, Srr, Srsf5,
Ssbp2, Sspn, St6galnac3, St6galnac6, Stag3, Stard8, Stim1, Rp2, Stk33, Stpg3, Stx17, Suclg2, Sumf2, Suox, Syap1, Sytl4, Tab2, Tacc3, Tafa1, Tap2, Tapbp, Tasor, Tatdn3, Tbc1d21, Tbc1d22a,
Tbc1d23, Tbc1d24, Tbc1d5, Tcaf1, Tcea3, Tceal3, Tceanc, Tcf19, Tcf25, Tcp11l2, Tctn2, Tdp2, Tef, Terf1, Tert, Tex12, Tex9, Tfdp2, Tgfbr3l, Thap3, Thnsl2, Tle2, Tle5, Tle6, Tlr5,
Tm7sf3, Tmc3, Tmco1, Tmed3, Tmem106b, Tmem106c, Tmem139, Tmem140, Tmem151b, Tmem175, Tmem176a, Tmem176b, Tmem177, Tmem184c, Tmem218, Tmem230, Tmem242, Tmem25, Tmem252, Tmem256, Tmem258, Tmem260, Tmem35b, Tmem38a, Tmem50a,
Tmem53, Tmem67, Tmem87b, Tmem8b, Tmem98, Tmtc1, Tmub2, Tnfsf13, Tomm7, Top6bl, Tor4a, Tpmt, Tpp1, Tprkb, Trafd1, Trappc1, Trappc6a, Trim17, Trim68, Triqk, Trmt2b, Trp53i13, Trp53inp1, Tsga10, Tspan17,
Tspan31, Tspyl1, Ttc21b, Ttc23, Ttc38, Ttc4, Ttll6, Twsg1, Txndc12, Txnip, Ube2b, Ube2h, Ubxn7, Ucn, Ucp2, Ufl1, Ulk2, Unc50, Unc93b1, Upp2, Uqcrh, Urod, Uros, Usp11, Usp45,
Uvssa, Vamp1, Vcf2, Vgll4, Vkorc1, Vmac, Vps35l, Vps39, Vps41, Vps8, Vstm4, Vwa8, Washc3, Wdpcp, Wdr19, Wdr24, Wdr35, Wdr45, Wdr76, Wdr81, Wdr86, Wipi1, Wnt5a, Wnt9a, Wrn,
Wwox, Xpc, Xpr1, Ybx2, Yipf2, Ypel1, Ypel4, Zc3h6, Zcchc4, Zcwpw2, Zfand1, Zfand6, Zfp14, Zfp182, Zfp260, Zfp367, Zfp414, Zfr2, Zfyve1, Zfyve27, Zhx1, Zkscan5, Zmym2, Zmym3, Zmym6,
ZNF174, ZNF221, ZNF3, ZNF782, Zranb3, Zscan20, Zscan21

Down-regulated or lower (1413):
Slc29a1, Mbnl1, Gatad2a, Smyd2, Pus7, Medag, Nol10, Mphosph10, Tnfaip6, Phb2, Armc6, Ftsj3, Nnat, Mdn1, Thyn1, Rcc1l, Pgm1, Gar1, Krt17, Slc25a5, Dsg3, Efhd2, Sorcs1, Nup210l, Ube2d3,
Sbno2, Pcdh7, Jpt2, Kat2a, Ephb1, Ucn2, ZNF7, Anp32e, Slc41a2, Dhx9, Ccdc112, Dnajc6, Tfdp1, Tead4, Max, Nsun2, Lrpprc, Ier5l, Knop1, Fhdc1, Lgi4, Rsl1d1, Eif3d, Dph1, Tigar,
Rap2a, Plau, Midn, Serbp1, U2af2, Taf4b, Ppat, Megf10, Ifrd2, Mboat1, Hmgcr, Rai14, Thrap3, Card19, Nrg1, Cct3, Sema3e, Rnf4, Ipo7, Ezr, Ppfibp2, Rbpms2, Plaur, Mgat2, Eif2s2,
Cdk14, Atp2a2, Itgav, Hspbap1, Ano6, Snrpd1, Abcb6, Pemt, Rnf11, B3galt6, Pde1a, Nle1, Col6a3, Inpp5f, Afg2a, Vkorc1l1, Pfn1, Akap1, Nefl, Etv6, Nptx1, Map4, Pak2, Zfp142, Hax1,
Gpat3, Hspa4, Slc26a9, Osgin1, Meox1, Gfpt2, Acvr1, Katnbl1, Ubqln4, Tcim, Gdnf, Ywhae, Syde1, Hsph1, Cebpb, Ddx31, Mpzl2, Kmt5a, Bop1, Tmod3, Dlst, Sh3pxd2b, Enc1, Ppl, Eif6,
Adss2, Igfbp3, Mrto4, Heatr1, Loricrin, Elavl4, Nfe2l2, Xbp1, Pitrm1, Cpne9, Kcmf1, Bzw1, Dsc2, Clns1a, Mthfd1l, Kcnj13, Sipa1l2, Arl14ep, Fhl3, Eaf1, Opa3, Pdpn, Prmt3, Eif5b, Wdr1,
Ttll7, Syp, Reep3, Pcbp1, Sh3bp4, Itga3, Ahctf1, Dpy19l3, Slc4a5, Nab1, Rims4, Ppp1cb, Dis3, Tgfbi, Etv4, Dhx33, Trib3, Uggt2, Ngf, Traf3, Steap1, Emp3, Ppp1r14c, Ipo5, BOLA2B,
METTL2A, Stc1, Ywhah, Prmt5, Ybx3, Osmr, Tent4a, Samd5, Homer2, U2af1, Pdgfa, Cycs, Lgi2, Acot9, Capn2, Utp20, Cd44, Tmem51, Mical2, Dot1l, Slitrk3, Wdr46, Nckap1, Cnih4, Fem1b,
Fermt2, Rrp12, Usp4, Rbm27, Lrrc59, Smurf1, Nectin1, MORC2, Bud31, Dmd, Tmem43, Arhgap24, Kpnb1, Pank3, Ppp3r1, Amfr, Cdc27, Rnd3, Sars1, Mrpl12, Kansl2, Scrt1, Cish, Pdgfb, Ermp1,
Akap6, Riok2, Dctd, Sack1e, Nr4a3, Kti12, Cdv3, Wdr12, Arhgap40, Lrp8, Nefh, Psph, Klf6, Utp18, Thoc6, Phldb2, Ptchd1, Slc39a6, Prrg4, Arf4, Sytl5, Pwp2, Yars1, Zfp428, Cdc42ep3,
Slc4a7, Bid, Tubb4b, Vsnl1, Fosl2, Dpysl3, Heatr3, Ccdc185, Ctdp1, Srsf2, Eif5, Rwdd1, Cabp1, Aig1, Arv1, Nab2, Mafk, Slc19a1, Ctnna3, Ifrd1, Atf1, Serp1, Hdgf, Twist2, Usp14,
Gjd2, Cars1, Mast2, Gse1, Arhgef2, Upf1, Col12a1, Cox5a, Erlin1, Bend3, Chgb, Tnfrsf1a, Bysl, Naf1, Flnc, P2ry2, Fdx2, Phldb1, Pdcd11, C1ql3, Pdss1, Slc7a3, Slc7a1, Penk, Tac1, Il33,
Eef1e1, Atxn2l, Dmtf1, Atp8a2, Ankrd22, Arid5a, Tmem238, Actn4, Rrn3, Nup62, Serpinb11, Rrp15, Klhdc8a, Mia2, Ccdc80, Nr4a1, Elavl1, Nol8, Rnase10, Prkar1b, Npm1, Xpot, Prep, Usp24, Axl,
Septin9, Piezo1, Gsr, Nrcam, Aimp2, Anxa3, Pthlh, Impdh2, Cstf2, Wsb2, Fgd3, S1pr2, Fst, Glipr2, Esf1, Psme3, Itfg2, Dnajc21, Trp53, Hsd17b12, Snap25, Gap43, Gldc, Pgs1, Ywhaz,
Sipa1l3, Hsp90aa1, Slc35f2, Igsf9b, Cdcp1, Dscam, Tuba1c, Phf10, Stmn3, Mcoln2, Rhof, Ankrd13b, Sdad1, Bag5, Ccdc86, Elac2, Itgb1, Slc6a17, Pigw, Slc38a2, Baiap2, Hdac2, Creb3l1, Kcnc1, Tril,
Mcrip2, Slc24a2, S100a14, Cry1, Ncs1, Jmjd1c, Pus1, Tgfa, Lmbrd2, Inhba, Eif4e, Mtap, Txnrd1, Nop58, Cdk11b, Wdr77, Vars1, Gcsh, Prss56, Otud3, Abi3, Mcl1, Wtip, Zbtb35, Crk,
Slc39a10, Gstcd, Wars1, Trim9, Zmynd19, Kcng1, Trim44, Bltp3a, Hapln1, Sf3b4, Prkar2a, Sp2, Chac1, Ola1, YAE1, Prrx2, Fastkd5, Psmd11, Tsr2, Otud4, Timm50, Sgpp2, Calb2, Exosc5, Gprc5a,
Nptx2, Fzr1, Immt, Snrpa1, Rif1, Map1s, Lypd1, Arhgef37, Sema3b, Rab39b, Chlsn, Tbl3, Tatdn2, Eps8, Slc17a7, Baz1a, Anp32b, Dph5, Gemin5, Trib1, Polr1e, Srfbp1, Kitl, Spsb1, Disp2,
Dnah17, Vim, Rabggtb, Bcat1, Srm, Mras, Nol9, Nifk, Cd96, Hs3st5, Uxs1, Tgm2, Polr2m, Tmem97, Ttll4, Prmt7, Atp1a3, Ptpn9, Gpatch4, Atp2b1, Clic4, Opn1mw, Eea1, Cox10, Mybbp1a,
Idh3a, Gabrb1, Zfp57, E2f6, Sec24b, Tnxb, Trib2, Nrp2, Mast4, Tcf7, Rpl12, Fam78b, Lrrfip1, Tubb6, Srp72, Tbrg4, Prps1, Has2, Rassf1, Tnrc18, Adgrg1, Ddx56, Clint1, Inpp5b, Slain2,
Ina, S100a10, Dkc1, Kit, Uso1, Npy, Dhx15, Prss35, Rsad1, Llph, Alyref, Iqsec3, Loxl4, Exosc1, Nutm1, Kif2a, Cgref1, Lrrc8c, Thumpd3, Pawr, Aldh1a3, Gpt2, Fpgs, Nuak2, Kcns3,
Qtrt2, Specc1, Noc3l, Adarb1, Cavin1, Slc7a5, Wdr43, Morc4, Asxl3, Naa25, Timm8a1, Il16, Mak16, Necab2, Mrps2, Podxl, Nfatc2, Hectd2, Pals2, Oaf, Sbds, Lancl3, Fyn, Tgfb1i1, Mei4,
Rbm19, Nol12, Ipo4, Egfl8, Tmem74, Cad, Znhit6, Nfil3, Itpripl2, Fbln7, Slc35g1, Des, Usp10, Seh1l, Ttc9, Zyx, Aars1, Aen, Maff, Deptor, Ddx39a, Zfp804a, Taf5l, Nkain1, Set,
Cct6a, Yrdc, Rcc1, Dagla, Mtbp, Lrrc4, Ankrd28, Pdzd9, Hk2, Gpr83, Imp4, Ugcg, Ddx49, Cth, Dnaja3, Tdg, Ptgs2, Ptp4a2, Kcnc2, Adsl, Rangap1, Zc3h15, Cnksr2, Cryab, Polr3e,
Eif3a, Gdf15, Klf5, Dph2, Card10, Eprs1, Scn9a, Klf16, Polr1b, Lins1, Trim47, Nop14, Krtdap, Flna, Ndufaf4, Olfml3, Lats1, Npm3, Emp1, Tomm40, Pitpnm3, Nop56, Begain, Atf4, Nucks1,
Lysmd2, Ube2g2, Vasp, Sncg, Arsj, Hgh1, Nefm, Fgf12, Mdh2, Kcnh2, Chchd4, Tars1, Anxa2, Syne1, L1cam, Ptges3, Il13ra1, Krt18, Plin4, Galnt3, Trim66, Pcdh9, Nedd4l, Cct8, Tfpi2,
Lsg1, Ammecr1, Tinagl1, Zpr1, Nup205, Ahr, Tnc, Add2, Clic1, Carnmt1, Cav1, Gmnn, Syt6, Nkrf, Hspa8, Larp7, Etv5, Shb, Jazf1, Rrp9, Slc25a3, Pola1, Nop16, Cplx1, Zfand2a,
Prdm15, Pycr3, Fkbp5, Nol6, Timm9, Cct2, Wdr75, Ddx3x, Dynll1, Myo1e, Herpud1, Mcu, Ptpn2, S100a6, Ak2, Ctps1, Lrrc10b, Gfer, Gsto1, Slitrk1, Cntn2, Mtdh, Tmem158, Dip2c, Lsm12,
Noc2l, Kpna1, Dok5, Pdlim4, Psmc5, Ptges, Cep126, Hspb6, Cct7, Adap1, Gtpbp4, Tfg, Rpf2, Ric8a, Batf3, Syne3, Zbtb7a, Thumpd1, Got1, Pes1, Rnf157, Micall1, Srpk1, Gjb3, Itprip,
Prss22, Camk1d, Stk40, Rhbdf1, Ppargc1a, Tmem100, Gadd45b, Kics2, Prkci, Inf2, Epha6, S100a11, Ythdf2, Wdr74, Cdh9, Cers6, Pvalb, Fgfr1, Nxph3, Zfp146, Plpbp, Pa2g4, Asns, Pak1ip1, Serpine1,
Cbfb, Spns2, Rrp8, Plcb1, Nat10, Kras, Aatf, Eif4g1, Eif3b, Kcnk9, Nfxl1, Anxa7, Polr1a, Zfp143, Qtrt1, Kars1, Lhfpl1, Ngdn, Ppp1r2, Lmnb2, Atf3, Polr3h, Phlda3, Msmo1, Arhgdig,
Usp6nl, Grik4, Tnfrsf21, Utp14a, Wfdc8, Tbc1d1, Mthfd1, Cadps, Baalc, Hnrnpf, Rcl1, Il1rl2, Ahnak, Slc6a9, Krt80, Dgkk, Thop1, Gjb1, Zfp711, Lmna, Farsb, Stmn2, Fndc4, Rbm3, Cdc42ep1,
Itgb8, Naa15, Lrrc32, Zdhhc23, Rbm28, Vstm2a, Ldlr, Hspa13, Cd9, Abcc1, Mal2, Lyar, Rbms1, Tsr1, Clec2l, Eif3j1, Dusp14, Ppp2r2b, Arl4c, Usp39, Zfat, St6galnac2, Cldnd1, Il6ra, Ruvbl2,
Syt7, Crls1, Tmem120a, Pabpc4, Sgms2, Sinhcaf, Ino80, Psd3, Bmal1, Flnb, Krt7, Larp4, Magohb, Rnf44, Abcb1b, Ptprn2, Arfip1, Cltb, Sertm1, 6430548M08Rik, Ptrh1, Tardbp, Cntnap3, Pgam5, Gtf2f1,
Metap2, Ubash3b, Eif2b3, Pop1, Ncbp1, Gart, Mrpl15, Spock3, Atp5mc1, Plod3, Ranbp1, Ctu2, Nek6, Ssb, Phgdh, Fut1, Stam, Uspl1, Pdp1, Sh2d5, Rars1, Pno1, Clpp, Ebna1bp2, Ubtd1,
Syt2, Fam13b, Polr3d, Dnttip2, Kif5b, Peg10, Gna13, Mrpl19, Elovl7, Rtl1, Slc6a4, Ltbp1, Pacsin2, Zfp217, Dtna, Ccl20, Rwdd4a, Rab6a, Ccdc137, Cend1, Dnajc11, Idi1, Sltm, Me2, Syn1,
Ngef, Simc1, Prmt1, Mfsd2a, B3gnt5, Mapk6, Fhod3, Bmp2, Atf5, Cd109, Foxn2, Pnpt1, Nolc1, Pmch, Plekha1, Tarbp1, Otub2, Slc17a8, Esrrg, Nup98, Abce1, Rgs17, Mpp2, Plat, Slc29a2,
Timp1, Itgb3, Cacybp, Arpc1b, Tcea1, Bdnf, Ttyh2, Hipk2, Mrps18b, Smyd5, Cav2, Sesn2, Elfn1, Irak3, Grwd1, Lamc1, Cadm3, Ssrp1, Cldn4, Ogfod1, Dusp5, Pprc1, Dusp4, Srxn1, Sv2b,
Arpc2, Cpne4, Usp48, Cebpd, Crybg1, Coq10b, Perp, Arrdc3, Rad23b, Gpr62, Ppa1, Sfxn1, Myo16, Chd7, Pmepa1, Tdrd1, Timp3, Rbbp8, Hspe1, Afg2b, Cipc, Thbs1, Cnbp, Clcn5, Surf6,
Bach2, Ttc27, Atp5f1b, Rock2, Pusl1, Selenoi, Fubp1, Drd5, Smpdl3b, Pde10a, Tagln3, Eif4a3, G3bp1, Tomm70a, Prpf40a, Lgr6, Dnajc2, Wwtr1, Ascc3, Klf4, Dbndd2, Dgcr8, Cyb5r2, Nip7, Fkbp4,
Iars1, Msln, Lpgat1, Oxr1, Odc1, Gnl3, Tent5b, Plcxd2, Dnajb9, Galnt16, C1qbp, Abr, Hivep2, Atic, Mettl16, Cldn24, Psmd12, Rae1, Grpel1, Arap2, Cttn, Ccnd1, Zwint, Ugt8a, Hars1,
Mark1, Apba2, Cxcl14, Htra3, Ddx21, Eif4ebp1, Cyb5r1, Parvb, Pde4d, Elovl6, Nr2c2ap, Rexo2, Uchl3, Gria3, Acsl6, Krt8, Lhfpl4, Orc2, Pde12, Ank, Prelid3b, Cntnap2, Rgs19, Myc, Ank2,
Pdzd8, Ivns1abp, Trabd2b, Dus4l, Slc14a1, Map2, Palld, Lad1, Dctpp1, Pim1, Fut4, Lhfpl2, Apex1, Lif, Zc3h8, ZNF180, Socs3, Slc4a11, Rin1, Chst3, Ptpn5, Tmbim1, Ctnna1, Hspa9, Ranbp2,
Larp1, Sigmar1, Rasa3, Actr2, Atp10a, Ndrg4, Kcnf1, Lpcat4, Mapk8ip2, Nup153, Pik3cb, Basp1, Syncrip, Eif1ad, Slc9a3, Brd3os, Mpzl3, Nsg1, Fam185a, Rdh13, Prmt6, Adgra1, Dner, Ddx27, Ank3,
Rasa2, Nup188, Fstl3, Urb1, Cebpz, Ppm1g, Il4ra, Rrp1b, Runx1, B4galt5, Cacna1i, Supt16, Zdhhc5, Upp1, Hbegf, Slc22a4, Sh3rf2, Srsf10, Chrna9, Slc45a3, Srsf1, Nr4a2, Vapa, Cdkl1, Spred2,
Cluh, Slc25a37, Fbl, Ss18l2, Gnl2, Lama1, Urb2, Mcmbp, Cpne7, Nup54, Slco3a1, Psmd7, Yars2, Aldh1l2, Mettl1, Slc35f6, Tpm4, Abcf2, Kif5a, Pum3, Ywhag, Sv2c, Chga, Ank1, Eif3g,
Sqle, Aprt, Ppp4r1, Gars1, Il1rn, Dock10, Thg1l, Kpna4, Cebpg, Cfl2, Slc7a11, Eno2, Strap, Dnm1l, Tead1, Camkk1, Jagn1, Tma16, Adra1b, Gspt1, Htra2, Cfap157, Eif4g2, Ptbp1, KIAA1217,
Tmed5, Gnptab, Ppp3ca, Tnfrsf12a, Rerg, Trim35, Fnip2, Cdk18, Pappa, Zdbf2, Tcof1, Fat3, Alkbh1, Tunar, Utp4, Cpne8, Gnai1, Errfi1, Dcbld2, Sstr2, Iqgap1, Hirip3, Trmt61a, Itga7, Fgf18,
Cd63, Ube2f, Shox2, Dock3, Ercc1, Wdr36, Nucleolin, Ankib1, Akt1, Gps1, Dgkh, Csmd1, Ciart, Rpl36al, Rtn4, Ctsc, Usp36, Rsl24d1, Cyp51, Ddhd1, Tmem270, Mars1, Cdyl2, Plekhg3, Eif4enif1,
Gtf2f2, Rufy4, Xylt1, Uck2, Cdsn, Sf3b3, Shc3, Igf2bp2, Fkbp1a, Lsm2, Mbd6, Hecw1, Cherp, Tm4sf1, Aebp2, Cckbr, Nop2, Ppp1r15b, Eef1a2, Ctdnep1, Ehd2, Zfp280c, Polr1g, Timm10, Tmem65,
Plagl1, Saxo4, Rap1gap2, Slc3a2, Morf4l2, Zbtb2, Map3k6, Ado, Ccdc47, Lrrtm3, Camkk2, Kcnq5, Slc1a5, Fgf21, Shmt2, Nob1, Tpm3, Zfp598, Krt19, Ddx54, Thap12, Clba1, Ddx18, Plec, Ppp1r15a,
Hmga2, Map6, Nexmif, Lamc2, Hmga1, Tbcc, Tub, Cd244a, Exosc2, Pinx1, Eif2s1, Slc38a1, Etf1, Erf, Scn1a, Neto2, Hnrnpa3, Tubb3, Nmd3, Snu13, Phb1, Ctnnal1, Tmtc3, Eif5a, Prss12, Aldh18a1,
Stip1, Adgre5, Naa50, Rrs1, Plet1, Epha2, Ubl4a, Sphk1, Cpm, Pcgf5, Frmd4a, Crhbp, Noct, Mthfd2, Ddit3, Ppp1r14b, Cdkn1a, Psat1, Gask1b, Slc4a4, Ier3, Col1a1, Hnrnpu, Mri1, Mtrr,
Por, Or2k2, Uaca, Lratd2, Ccn3, Leo1, Kbtbd8, Ccdc9b, Ndc1, Igsf5, Rims3, Eif4a1, Slc23a2, Riox2, Bltp3b, Usp1, Dgkd, Nars1, Xpo5, Tns1, Cct5, Nufip1, Man2a1, Kcnn4, Adpgk,
Fam167a, Rmp64, Pck2, Siah2, Mapk1ip1l, Fsaf1, Dhx37, Gng12, Slc1a4, Hnrnpab, Cdr2, Acox2, Ppan, Clcf1, Btc, Lin7a, Bzw2, Tpm1, St8sia5, Aldh1a2, Stard5, Ptprj, Gldn, Slc7a6, Wdr5,
Btg4, Zc3hav1, Tacstd2, Cited1, Adk, Sema7a, Atg3, Rbfox3, Mat2a, Hspd1, Enoph1, Slco2a1, Nhp2, Klhl35, Nav2, Hras, Tcerg1, Cdca4, Ltv1, Glis3, Fxyd4, Tes, Mars2, Actb, Crlf1,
Bcar3, Plp2, Skil, Cda, Clgn, Kri1, Hhip, Rab7b, Esrp2, Il1r1, Septin7

Set: GSE158431 2 V 3 PIOGLITAZONE MOUSE
Study: GSE158431
